Hearts Nbce1 Na-Hco3 Cotransporter GSE115579 1
Mus musculus, Enrichr library RNAseq Automatic GEO Signatures Mouse

Study: GSE115579
Set type: genes differentially expressed between conditions of a GEO RNA-seq study

Up-regulated or higher (250):
1700066M21Rik, 3830403N18Rik, 5730480H06Rik, Acyp1, Adam11, ADSS, Ahcyl, Ahsa2, Akap5, Alb, Anpep, Anxa11, Apoo, Arb2a, Atp2a1, B3galnt2, B930094E09Rik, Baz2b, Bcdin3d, Bmp10, Cacna1s, Camk1d, Camk2a, Cap2, Capns1,
Carnmt1, Casq1, Casq2, Ccdc126, Ccni, Cd38, Cd93, Cdc14b, Celf4, Chac2, Champ1, Chn1, Chn2, Chst11, Cilk1, Cln5, Col3a1, Coxfa4, Cript, Csde1, Csnk1g3, Cst3, Cwc27, Cxxc5, D930048N14Rik,
Dand5, Dazap2, Dcakd, Ddx56, Degs2, Dennd10, Dhcr7, Dhfr, Dnai1, Dnaja4, Dnajc18, Drc3, Dtwd2, Dusp5, Dynlt1a, Ebf1, Ednrb, Eif2ak3, Enpp6, Eola1, Extl1, Fkbp14, Fkbp3, Fndc3a, Foxm1,
Frmpd3, Gabpb1, Gal3st4, Gask1b, Gm10780, Gm11841, Gm12346, Gm18537, GM20388, GM20721, GM21833, Gm42857, Gm42906, Gm4735, Gm5113, Gm6741, Gm7336, Gm8186, Gm9439, Gmps, Gnat1, Gpatch1, Gpr158, Gpx8, Grik2,
Gsdme, Gtf2e2, Gtf2f2, Has2, Hmbs, Hoxd8, Hspb6, Impdh2, Itga2, Itgb1, Jam3, Kazn, Kbtbd12, Kcna4, Elk3, Kcnj11, Kcnj2, Kcnk2, Kctd17, Kif1b, Kit, Klhl30, Knstrn, Kpna1, Ky,
Ldb2, Lingo3, Lypd1, Lzic, Map3k20, Mapkap1, Mapkapk2, Mcrs1, Med19, Megf10, Mov10l1, Mrgbp, Mrpl36, Mrpl58, Msrb3, Mtmr11, Mylk3, Napg, Nav1, Nsdhl, Nt5c1a, Osbpl5, Osgep, P4htm, Pabir2,
Parvb, Pde6g, Pex13, Phf6, Pknox1, Plaat3, Plxna4, Pnck, Rbp7, Polr2m, Ppargc1b, Ppp1r14b, Prc1, Prnd, Pstk, Pwp1, Rab11fip3, Rab36, Rabggtb, Rap1a, Rap2c, Rbpms, Rgs6, Rhbdl1, Rhog,
Rmdn3, Rnf128, Rpa1, Rpl23a-ps3, Rpl27, Rpl9, Rpl9-ps7, Rplp2, Sbk3, Scube2, Sdc2, Sec22c, Selenbp1, Sephs2, Serpinc1, Sh3glb1, Ska2, Slbp, Slc15a2, Nat2, Slc39a13, Slc39a9, Slc7a1, Slc9a1, Slc9a9,
Slit2, Sms-ps, Smyd5, Snrpd1, Srek1ip1, Steap2, Stk24, Stmn1, Sugp1, Syt7, Tbc1d2, Tbxas1, Tcf24, Tmed1, Tmem201, Tmem43, Tmem59, Tmem63b, Tmem8b, Tnfrsf19, Tor3a, Tox3, Tpgs1, Tprn, Triqk,
Trpc1, Tspan18, Tspan9, Ube2h, Ube2i, Ube2r2, Ubl3, Ufc1, Upp1, Vhl, Vma12, Xtbd1, Ywhab, Zfp1, Zfp213, Zfp3, Zfp760, Zfp763, Zfp768, Zfp850, Zfp90, Zfp960, Zfp985, Zfp988, Zscan18

Down-regulated or lower (249):
Tgm2, Mrpl13, Col6a3, Fgfr3, Pgam1, Zfp58, Glrx5, Mien1, Vcf1, Ptgds, Pms1, Zfp711, Ier5, Bclaf1, Lrrc15, Chd6, Zfp473, Dennd4a, 9430015G10Rik, Gm13167, Rab3gap1, Acp5, Tpst2, Hmgn2, Plcl1,
Alox8, Snx11, Adra1a, Stx4a, Tfip11, Mkrn1, Grpel1, Gm10481, Tarbp1, Rnaseh2c, Zfp968-ps, Ak2, Vldlr, Ago3, Cib2, Lnpep, Wdr54, Glod4, Spata6, Fndc5, Coa3, Vcam1, Hint1, Ulk3, Hsd17b11,
Lrp1, Arpc3, Mthfsl, Penk, Siva1, Dmxl2, Slc60a2-ps2, Scai, Gm28042, Tcea3, Slc40a1, Adam1b, S2bpcox16, Fbxo22, H2-DMa, Cplane2, Pigb, Afap1l2, Mustn1, Mta2, Sh2d4a, Slc4a4, Slamf1, Pde3b, Zbed6,
Aste1, Prkg1, Kcnj12, Tmem60, Sf3b1, Nup210, Parg, Xkr8, Plac9, Agtpbp1, Unc13b, Mxd4, Samd4b, Cep85, Trim56, Cdkn1c, Syne3, RP23-220F20.2, Plppr2, Skint8, AC139131.1, Lztfl1, Arrdc2, Thbs1, Mrps11,
Polr1d, Rps26, Lrrc10, Impdh2-ps, Pop4, Slk, Ube2o, Gm14324, Pcdhgb7, Epn3, Slc25a33, Zfp993, Usf3, Gm11914, Cyb561, Fkbp5, Plcd4, Nop2, Cdk12, Clpp, BC048403, Prkdc, Mtcp1, Pcdhb21, Slc36a1,
Fmo3, Peli3, Slc1a5, Clcnkb, Zfc3h1, Mtrf1l, Tmem254, Odf2, Gata5, Opn3, Scgb1c1, Dhdds, Gm14403, Ptprc, Nfrkb, Slco6c1, Alas2, Gm12481, Mrpl18, Alg10, Mrpl54, 4930431P19Rik, Nkain4, Six1, Traf5,
Lcor, Poln, Tlr1, Mtr, Slc75a1, Eya4, Mrpl10, Phyhipl, Pacs2, Tbck, Sprtn, Zfp276, Zfp946, Tlnrd1, Rpl36al, Nav2, Ankrd45, Spidr, Ivns1abp, Ces2b, Hexim2, Nsmaf, Rac3, Gm3052, Foxo3,
Tacc2, Msto1, Cln6, Ccdc88a, Suco, Zfp318, Baz1a, Eef1g, Myocd, Smg1, Frs2, Maged1, Gm3636, Snx29, Rnf126, Fau, Prlr, Gm6211, Nyap1, Ankrd63, Skp2, Cntn2, Gm18448, Ranbp17, Taf1b,
Tmem214, Phf11b, Aurkaip1, Igsf6, Pard6b, Cep290, Capn15, Fbxo47, Ung, Mdfi, Ints6, Egln2, Xlr3b, Prkcz, Npy4r, Cadm4, Golga5, Rps3a3, Clcf1, 2300009A05Rik, Zfp54, Pik3r1, Zkscan7, Gstm5, Nin,
Hgs, Timp4, Rpl37, Mxd1, Plekhf1, Cyp20a1, Dhx58, Rmp64, Mcm7, Clec4a1, Snca, Zmynd15, Zbtb7b, Cacnb1, Slc25a45, Cars2, Tyw2, Ccn4, Chd9, Reg2, Fcgbpl1, Lilrb4b, Max, Rilpl1
